Organism: Homo sapiens
Source: Enrichr library Proteomics Drug Atlas 2023
Set type: proteins whose abundance changes after treatment with a compound
Resource: https://www.nature.com/articles/s41587-022-01539-0

Up-regulated or higher (147):
ABCF1 AHR AMOTL2 APOBEC3G APTX ARID3A ATP13A2 AZGP1 B4GALT7 BAIAP2 BCL2L12 BCORL1 BORCS6 CBX7 CCDC97 CCNF CCNQ CDC42EP2 CES2 CHAC1 CHPF CMC2 COL7A1 COQ2 CPA4
CPEB3 CRY2 CST6 DGKD DKK1 DMWD DNPH1 DOCK10 DUSP5 ECM1 ELOF1 ENO1 ETNK2 FAM133A FAM171A2 FANCL FBF1 FBXL16 FKTN FMNL3 FN1 FSIP2 FXR1 FZD3 GDE1
GM2A GPATCH2L GPN3 GPT2 HAL HSPA8 IER3IP1 JUNB KLHL21 KLHL23 KPNA5 LAMA5 LARGE2 LMBR1 MAF1 MOCS2 MRPL28 MT1E MT2A MVB12B N4BP2L2 NR1D1 NR1H2 NR4A1 NRP1
OPA3 OTC PAQR4 PDE7A PEMT PEX7 PIGL PITX1 PLAU PLEKHA8 PLEKHG5 POF1B POLQ PPFIBP1 PPIE PRDM16 PTPRB PTS R3HDM4 RCE1 REV1 RFWD3 RNF139 RNF5 ROGDI
S100A14 S100A2 S100A5 SATB2 SAV1 SBSN SELENOK SEMA4G SERF2 SESN2 SEZ6L2 SLC25A26 SLC25A52 SLC27A3 SLC35E1 SLC39A8 SLF1 SMPD1 SNRPF SOCS2 SOX12 SPIN2B SRRD SULT1C2 TIMM22
TLE1 TMEM64 TNS4 TPGS2 TRAIP TRANK1 TSPAN4 TSTD1 TTC14 ULBP1 UPP1 UROS ZBTB17 ZFP36L1 ZNF22 ZNF276 ZNF320 ZNF417 ZNF431 ZNF564 ZNF594 ZNF655

Down-regulated or lower (148):
ACTR5, CEP250, ASB1, ZNF721, H3C1, TMEM87B, HSH2D, RUFY3, ERICH5, FAN1, SPRTN, ZNF512B, SAXO6, DSCAM, RFX7, FDFT1, ALDH1A2, BSN, CIT, LPCAT4, NBPF20, TIMM44, ARHGEF28, MYO10, TTLL4,
PPM1L, CLPTM1L, ZNF799, BBS4, RPL35, MARVELD3, KCTD3, MBP, ANKRD36C, PLIN2, NCAM1, ADCY7, HIF1A, BAZ2A, CRYBG2, CALD1, ZNF616, SAT2, ADGRA3, SASH1, DRC4, AGFG2, NENF, DNAH6, FGF2,
GDF15, CD320, CERS4, MGA, OSGIN1, ADAM17, HMGCR, ALDH1A3, BIRC6, FAT3, TAB3, TBX3, PTPRD, UPF3A, UBE2L6, ARVCF, FYRD1, DLG1, RITA1, ADGRF1, KIN, SDCCAG8, STK17A, SLC3A2, CEP55,
ASAP3, ADAM15, GPN2, SLC7A6OS, SLC7A2, CCDC102A, COL17A1, FAT4, B4GALNT1, PRRG1, ZSCAN31, FRRS1, FKBP1A, CCDC167, PSMB10, DTX3L, TEX15, ZSCAN32, DHRS3, CPOX, SMAD3, MAP3K1, WAC, OSMR, LLGL2,
IPO7, CEP72, ARL2BP, COX18, MNT, CYP2U1, WARS2, B2M, MIIP, ZBTB48, TMEM120A, KLK6, NCOA1, CCDC186, VAV1, SH3BGRL2, CRAT, SKIL, TBC1D9, ELF3, HAS3, FBXO44, CXXC5, PCSK9, BCAM,
CLDN3, SORT1, RRAGC, PLA2G6, RARG, NCOR1, CCDC112, CACNA2D2, SLC35A3, NAV2, JPT1, FAM89A, RNF141, ADM, LRP6, SLC10A4, KDELR2, ALDH1A1, GUCD1, PIP4P2, METAP2, HPS3, HDLBP

Set: STK841699
